Organism: Homo sapiens
Source: Enrichr library LINCS L1000 Chem Pert
Set type: genes differentially expressed after treatment with a drug or compound
Resource: https://clue.io/

Up-regulated or higher (68):
ADCY9, APEH, ASRGL1, ATP11B, ATP8B2, BAX, BRD3OS, BTF3P11, CALCRL, CCKAR, CCL25, CEP76, CHAC1, CHRD, CNTN1, COL11A2, CPD, CRY2, CTSZ, CYP2E1, DNMT1, DNMT3L, DPF2, EPN2, GCLC,
HACL2, HMGA2, HMOX1, HSPA13, HSPH1, HUS1, IGHM, ITGA4, KCNK7, KHDRBS3, LAMB4, LIMCH1, MLEC, MLN, MTNAP1, MYCBP2, OGT, OR10J1, PAX4, PCBD1, PGAM1, PLCE1, PRKAG2, PRY, PSMB5,
PYGL, RAD9A, RPA2, SFRP1, SLC27A3, TALDO1, TANC2, TBC1D1, TBPL1, TCF21, TEAD3, UCP3, YME1L1, ZNF821, ZNF83, ZSCAN5A, ZSWIM1, ZWINT

Down-regulated or lower (30):
ABCC3, ABHD5, ACO2, ADA, ADARB1, AHNAK, AICDA, ARFRP1, ARHGAP32, BAIAP2, BCLAF1, C2orf72, CASP6, CCL5, CHRNA3, CPNE3, DENR, DNAI2, EHMT1, EPS8L2, ESR1, FMO2, FN1, GPX1, INPP5D,
NMT1, NPR2, RAB11FIP2, RAE1, XPO7

Set: CPC019 MCF7 6H-BRD-K44781077-10.0
